# Tetracycline (hydrochloride)_RPMI-7951

Organism: Homo sapiens
Source: Harmonizome dataset Tahoe Therapeutics Tahoe 100M Perturbation Atlas
Set type: drug perturbation
Association: gene-drug perturbation associations by differential expression of gene following drug perturbation
Measurement: gene expression by RNA-seq

Tetracycline (hydrochloride) perturbation in RPMI-7951 cell line (Tahoe Therapeutics)

Increased expression (100):
SPARC, MT2A, FTL, ENO1, STC1, NDRG1, B2M, ANGPTL4, HSP90AA1, SPTBN1, VEGFA, GBE1, CD109, FAM13A, STAT1, KCNMA1, PKM, TOP2A, ESYT2, TIMP3, FOSL1, HSP90AB1, DDIT4, FLNB, ZFP36L1,
MMP2, MEF2A, UBA6, HILPDA, LDHA, P4HA1, ITPR1, FNDC3B, RPS17, SERPINE1, MSN, TMSB10, RPS12, RPS8, SMC4, CDK19, NAV2, PLOD2, RPL37A, YEATS2, MYH9, XPO1, GYS1, RNASEH2A, PLAUR,
HLA-A, RAD51B, FTH1, MTSS1, RPS3, FHIT, TRIO, SKAP2, PTMA, MMP12, PLIN2, ZNF292, IFI6, RBPJ, LOXL2, FBXO32, CTNNB1, MT1E, MKI67, ARL4C, HYOU1, ZNF148, CCDC88A, PFKP, AXL,
ZNF395, RAB6A, GPRC5A, HMGB2, INPP4B, VIM, NUP58, CENPF, RPL9, TMEM178B, GAS2L3, LPCAT2, C1D, MYO1B, RPLP2, SLC2A3, COL1A2, RTN4, TGM2, MXI1, EYA1, RPL36, BNIP3L, FOSB, PSD3

Decreased expression (100):
FN1, HSPA5, GAPDH, PALM2AKAP2, CD44, EXT1, FRMD4A, COL1A1, RRBP1, ZEB1, CXCL8, AHNAK, PGK1, NAMPT, TFPI2, NPAS2, GLIS3, PTPRG, WWTR1, H1-0, HPCAL1, ZFAND3, ATP2B1, HDLBP, GNB1,
SEC31A, ACTG1, PITPNC1, FAM20C, RAB1A, CEMIP, NCOA3, DSCAM, VCL, ASPH, BIRC6, COL5A3, RAB7A, PDLIM5, COL4A2, TCF12, GARS1, MAP4, NF1, FBXO11, TPM4, IARS1, HSP90B1, UBC, LOC112694756,
RBM39, SMAD3, HMGA2, TRPC4AP, ANKRD11, RSU1, HIF1A, ASH1L, SVIL, SOD2, TMEM158, CANX, FNDC3A, ZBTB38, ZNF644, PARP14, ANKRD17, SLC38A2, TPM1, SCLT1, SENP5, HLA-B, RFX8, ANKRD28, PLSCR1,
PTPRE, ITGB1, AGAP1, KYNU, ATM, GOLGA3, P4HA2, IER3, DOCK5, CDK13, RASSF8, ARPC2, HNRNPA2B1, TNNC1, TRIP12, RLIM, BICD1, OSMR, NBEA, POTEF, LARP4B, PDE10A, INTS6, TAX1BP1, SLIT2
